Organism: Homo sapiens
Source: Enrichr library HDSigDB Human 2021
Set type: gene signatures collected for Huntington's disease research
Resource: https://www.hdinhd.org/

Genes (16):
ZC3H12A HSPB1 BAG3 GPRC5A HSPA1A DDI2 TMIE MAFF HSPA1B NFIL3 SERPINH1 RGS1 C5AR1 DNAJB1 ADM STC1

Gene set: Genes Up-Regulated In Human Asymptomatic HD Caudate Vs Control GSE129473
Study: GSE129473
